Organism: Rattus norvegicus
Source: Enrichr library DrugMatrix
Set type: genes differentially expressed in rat or human cells and tissues after a compound
Resource: https://ntp.niehs.nih.gov/drugmatrix/

Up-regulated or higher (274):
Glod5, Ctsd, Zeb1, Oas1k, Plaa, Abra, Tmem80, Adora3, Cryab, Mpp1, Clic2, Hspa4, Zcchc7, Myadml2, Acox1, Cpd, Atf3, Atp5f1d, Acta2, Snw1, Cd63, Hadh, Icam1, Capn15, Slc6a18,
Ahdc1, Pcmtd2, S100b, Stt3b, Asxl1, Aqp7, Prph, Cstb, Gldc, Chd4, Ccl2, Xirp1, Psmd3, Dst, Rims1, Glul, Casq2, Arf4, Tubb4b, Wdr37, Hnrnpa1, Tnfrsf12a, Csrp3, Slc25a4, Hspb8,
Tpt1, Cyp4b1, Ppp1r18, Ttc28, Got2, Spry1, Gapvd1, Mxd4, Ckm, Pnpla2, Tacr1, Fth1, Phlda1, Creg1, Akap4, Slc7a9, Tob2, Dusp7, Ldb3, Vegfa, Nlgn2, Gdi2, Rhoa, Pdlim5, Ddx6,
Palm2akap2, Ccnt2, Ehd4, Anp32a, Cblb, Klf6, Socs2, Maf, Usp2, Col5a1, Map3k12, Fyttd1, Tfg, Med1, Ednrb, Cebpd, Hadhb, Hipk2, Pola2, Cxxc5, Mlip, S100a4, Golga4, Clcn1, Hip1,
Cul5, Tcf4, Abi1, Nt5e, Cidea, Cdc42, Pxmp4, LOC286991, Pdia3, Arf5, Scn4a, Ephx2, Tmem82, Magt1, Actn2, Atp2b1, Lamp2, Arid1b, Ybx1, Tmem38a, Tsc22d4, Top1, Nedd4, Nf1, Sertad2,
Thada, Isg20l1, Abcc1, Erg, Tnni3, Mmp2, Pld2, Pdpk1, Adgre5, Rps19, Calm3, Mknk1, Vapb, Kmt2b, Rtn4, Bhlhe41, Map1a, Lman1, Csde1, Rapsn, Mrpl18, Rasa1, Cpne3, Samm50, Macrod1,
Inhbe, Synj2, Dapk1, Nptxr, Inpp4b, Hspe1, Cavin3, Zbtb7a, Aoc3, Asic3, Vps51, Acta1, Trib1, Gpcpd1, Myl3, Timm23, Mrpl16, Cd47, Gatad2b, Hmga2, Lypla2, Fitm2, Ghdc, C20h6orf136, Ppp4r3a,
Btg2, Tnf, Mtmr9, Acsl1, Trappc5, Ube2g1, Fxr2, Phospho1, Pecr, Hand1, Klf15, Lmcd1, Mau2, Myo9b, Nfib, Lrp1, Pabir1, Trrap, Trim72, Pdk4, Rbm25l1, Ebf1, Klf7, Sars1, Kmt2e,
Ddx24, Klf4, Mrps5, Wipf1, Faap24, Id3, Psmd4, Mrpl45, Lamp1, Brd2, Cpt1b, Slc25a20, Cdh13, Txlnb, Pth2r, Jade1, Hrg, Gda, Scn7a, Cipc, Eif3a, Rab11b, Herpud1, Samd9, Mrpl43,
Cnot7, Atp5mc3, Hspb7, Vcan, Irf7, Txnip, Chst10, Papss1, Hmox1, Dram2, Adamts1, Rock2, Tcp11l2, Akr1b1, Pgap6, Bcr, Rapgef5, Kcnk3, Cavin1, Bag3, Plcd1, Popdc2, Ak3, Rai14, Abcb10,
Serpini2, Gadd45a, Cd36, Banf1, Rpsa, Srrm2, Baat, Mgat3, Rpp14, Gfpt2, Ucp2, Rpl23, Stat3, Mag, Foxa3, Klf9, Rraga, Bsg, Rnf10, Plpp3, Gstp1, Hectd1, Lsm5, Dpf1

Down-regulated or lower (326):
Fundc1, Cox7b, Asb8, Psma6, Nomo1, Lmod2, Nek7, Ndufa5, LOC685548, Mmp14, Rps8, Dlat, Cav1, Ldhb, Uqcc2, Raly, Jtb, Kgd4, Slc25a30, Ints14, Ltbp4, Dhrs7c, Tpm1, Hmgn3, Dyrk2,
Nme2, Fbxw5, Slain2, Myadm, Arl8b, Coa5, Suclg1, Ndufs6, Calm2, Spink8, Fam111a, Itm2c, Ip6k1, Slc7a12, Tln2, Tcea3, Ramp2, Gpha2, Mdh2, Sparc, Ndufv2, Rps6, Hk1, RT1-Da, Ddc,
Ndufb8, Psme1, Sap30bp, Pkig, Fh, Sumo3, Slc12a7, Cdkn1a, Ndufs2, Rack1, Scp2, Chchd4, Rpl10, Penk, Msl3, Tppp3, Hhatl, Rexo2, Rps11, Ndufa10l1, Ldhal1, Oxa1l, Psmb3, Sult1e1, Rab11fip5,
Gpc1, Timm8a1, Plcg1, Olr1, Htra3, Nnt, Rbm39, Tmem256, Plpp7, Atp5f1a, Rpl32, Ola1, Kat2b, Dsp, Sod2, Psma4, Cox8b, Timm17a, Tmem50a, Col4a5, Phpt1, Mpc1, Tmcc2, Ppp1cb, Plaat3,
Akt1, Rhot1, Amfr, Pkp2, Hopx, Bmal1, Rnase4, Rps17, Cox5a, Kiaa0930, Ndufb7, Churc1, Kdelr2, Ankrd10, Slc38a2, Sdhb, Trim35, Pdp1, Sarnp, Fabp4, Ap1s2, Mdh1, Ccng1, Urod, Tsen34,
Mavs, Pcolce, Pitpnb, Selenop, Vim, Mrpl42, Eln, Hspb3, Ndufb11, Etfb, Mrpl15, Bri3, Kank1, Zfp219, Fahd2a, St3gal6, Cycs, Sdcbp, Bola1, Uqcrc2, Ankmy2, Bpnt1, Acadl, G0s2, Sh3bgr,
Ccdc141, Rpl29, Trak2, Hnrnpk, Lage3, LOC690109, Sdhd, Dusp2, Ywhah, Atp5f1c, Ap2m1, Hdip1, Arid2, Rbpms, Mgp, Mcee, Fitm1, Pgam1, Trak1, Park7, Pacc1, Eif3h, Mrps23, Ldha, Rps20,
Cisd1, Gspt1, Mmp15, Mrpl28, Mylk3, Ptpn11, Cldnd1, Ibsp, Rps3a, Flna, Rpl39, Marcks, Rnpep, Anp32e, Dusp3, Rpl21, Efnb3, Ivd, Pklr, Cox6a2, Jam2, Muc17, Apoo, Tmem126a, Tsc22d1,
Vegfb, Bpgm, Cr1l, Prdx2, Vdac3, Arhgap21, Smpd1, Rab11a, C1qbp, Acyp1, Col4a1, Trappc2l, Tmem134, Tnni3k, Egln3, Hspb6, Immt, Prps1, Rgs5, Plekhf1, Acadm, Aldh6a1, Ndufb5, Micos10, Zfand6,
Gnb1, Sod1, Lrpprc, Rps15, Hacd2, Ehd2, Gja1, Sox18, Dmac1, Tle5, Hspa5, Fam53a, Stmn1, Tfrc, Use1, Lhfpl6, Hibadh, Fmc1, Rtl8a, Marchf6, Mrfap1, Inpp5b, Akr1a1, Ece1, Sparcl1,
Ppp1r14c, Tgm2, Smad5, Ppp1r3c, Sert1, Mtus1, Rita1, Dlc1, Acot13, Gbe1, Ndufaf8, Agl, Sgcb, Rangrf, Sub1, Luc7l2, Cox10, Rbis, Pla2g5, Ntmt1, Ltap1, RGD1561181, Slc25a3, Rps10, Xpo7,
Irx4, Coq7, Apln, Rbbp7, Rrp7a, Nexn, Cmc1, Tpd52l1, Tspan3, Polr2f, Klc1, Cxcl12, Selenof, Pgk1, Kcna2, Cavin2, Pde4dip, Atp5mf, Slc4a1ap, Hspa8, Cd74, Poglut3, Cox7a2l, Rpl6, Babam2,
Sec11c, Phb2, Sorbs2, Cep85, Sorbs1, Rab29, Uqcrh, Alas2, Obscn, Clu, Barhl1, Fhl2, Tln1, Cops9, Igfbp5, Chchd3, Wdr13, Pts, Lypla1, Pdlim1, Chordc1, Pofut2, Atp5po, Paqr6, Egln1,
Emc2

Gene set: Clofibric Acid-448 mg/kg in Corn Oil-Rat-Heart-1d
